# CPC005 A375 24H-phccc-10.0

Organism: Homo sapiens
Source: Enrichr library LINCS L1000 Chem Pert
Set type: genes differentially expressed after treatment with a drug or compound
Resource: https://clue.io/

Up-regulated or higher (61):
NR4A3 ATP1B1 GTF3C2 ARHGEF17 AAK1 TJAP1 PTMA HUNK DNMT1 TRPM3 ALDH3A1 RBKS ADAM28 HUS1 NVL IFT74 ITPR1 KCND3 RETSAT RNF167 TAF1D AKT3 ABCB6 CXCL2 BRD3OS
TXNRD1 CAPN10 SFRP1 GMDS CYP3A43 MARS1 DNTTIP2 TLR5 RTN3 EXOSC4 TAX1BP1 KIR3DL1 VAMP3 CHAC1 NR4A2 KDELR2 YME1L1 IMPG1 ITGB1BP1 FSD1 CXCR4 UCP3 ITPKA CRYGC JMJD7
PRAMEF11 FEZ2 MSX1 ZNF10 EIF4B AKAP9 B9D1 GPAA1 TMEM106C GCLC NREP

Down-regulated or lower (32):
ACSL5, ADCY2, ADO, AHNAK, ARHGAP25, ATXN7L1, BBS4, BCR, BPESC1, BTN2A2, C19orf53, CA14, CASP1, CETN3, CHL1, CLDN7, CMPK1, CPNE3, ESR1, FEN1, FGFR2, HCG4, HOXA11, IGFBP2, KIF18B,
LOC644450, NIBAN1, PLXND1, SATB1, SLC1A4, SMC4, TMEM267
